Gene list: BRD-K56336567
Species: Homo sapiens
Database: Harmonizome dataset LINCS L1000 CMAP Chemical Perturbation Consensus Signatures
Set type: small molecule perturbation
Association: gene-small molecule associations by differential expression of gene following small molecule perturbation
Measurement: gene expression by L1000 assay

Increased expression (222):
MSRA, MIR124-1HG, TCF4, GRM1, MYO5C, CSF2, ADGRA3, EPCAM, BUD23, MTCH2, MICAL2, C11orf24, MLXIP, SLC25A37, SKI, CES1, BMP8A, DCP1A, IPCEF1, EHD1, EPM2A, HK1, PRELID3A, LRP8, GPN2,
NADK, G0S2, LIAS, ZBTB16, AP3S2, RAG1, TMEM151B, DHDDS, MAGEC1, COCH, R3HDM2, STK32B, PDXK, ZER1, ENTPD3, NOP14, CIDEC, NT5C2, DHPS, METTL22, RPAP2, CDC42EP2, CISD1, PGCKA1, PPID,
HPS4, AGR2, DPP8, COMMD4, PDLIM1, SQOR, GLRX2, FOXJ2, CTDSP2, SLC8A2, KAT6A, SLC5A2, COL4A6, DGUOK, PLIN1, ACKR1, PIP4K2C, IL5RA, AOC3, CYP27B1, TSPAN14, USP2, EIF4EBP1, PGD, DGKB,
RASA4, AKIRIN1, SLC35E3, FHL3, CA4, SLC66A2, CDA, RFX3, PPP1R1A, CHRDL1, ERGIC3, AREG, TCEAL4, MIR600HG, MAEA, STK24, SRF, GORASP1, GIMAP5, ALB, ERCC1, PLTP, PRELP, SPCS3, LRRC40,
ALPG, RRAGD, ANXA3, PABPC4, GTPBP1, IFT22, HDDC2, MPP1, SLC15A2, CPA3, PYCR1, RAB11FIP5, DKK1, AGTPBP1, SRRM1, IL1B, FSTL4, TMEM33, ATP5MF, EPHX1, FKBP2, SLC7A11, MOK, CCT6B, BCL2L11,
MOBP, SPAG11B, SLC2A8, INPP5A, GCHFR, ZNF124, KCMF1, SLC9D1, NPHS2, MED27, UBB, MAD2L1BP, KRT5, LDB3, ELOB, LETM1, OXSR1, OMD, DPT, HMG20A, RHAG, POP7, DGCR5, SLC17A7, CRISP3,
PDE2A, NTRK3, MANF, GFOD3P, PEAK1, BCORL1, DYNC1I1, PKP1, EGR1, GSTO1, FBXO7, DVL1, SLC39A4, UQCRH, KLC2, DPEP1, DYNLL1, ZNF692, RHOF, ANXA11, BBIP1, GGA1, CTIF, LDHC, CNOT7,
DAAM2, EML3, CACNA1H, MITF, PACS2, AURKAIP1, NOP10, CHRNB1, CCDC186, OR1F2P, DMTN, AQP2, LAPTM4B, RRP12, RBM48, AIMP2, ING3, USP46, HOXA1, SCAMP2, P4HA2, CDH22, MMP8, XYLB, VRK3,
NFE2L2, APOH, MEPE, SNAPC1, SLA, ARL4A, GNA11, HSPA1A, CERK, LITAF, RASL11B, SLC12A3, PPFIA2, MT1F, CHKA, TMEM258, SMURF2, P2RY13, CALU, NOS1AP, KDELR2, CNKSR1

Decreased expression (219):
DDX60, TASOR, COL1A2, PANX1, IFI44, GSTZ1, XPO1, LMNB1, TOP2A, EIF4G2, TRIM22, PSMB8, RHBG, UBXN4, PGRMC1, PRODH, MICALL2, DCHS1, GSTA4, TRPM8, AVL9, POM121L2, ITPR2, MTRR, PLAG1,
SYPL1, PFDN6, LOC730101, COL3A1, VSTM4, GOLGA2P5, KIF20A, EPHB3, CDC23, TRPC6, ALDH3B2, CPNE3, XAF1, LAMA4, ST3GAL4, GDAP1, IFITM3, SLC27A6, TOR1AIP1, PBX3, PRKY, HTR3A, MAP4K1, COL21A1, SERPINB9,
LAMP2, ASTN2, SDHA, HTATSF1, LUC7L3, ARL6IP5, C5orf15, SRGN, UTP18, ZNF451, UBE2A, C2CD5, CALCRL, PCDHGC3, MAGED2, DAG1, CER1, PARP4, DHX58, ITGB8, MED1, MEG3, ZNF146, ZFAND3, CCL24,
IL23A, LAMP3, HLA-C, RET, ACKR4, ZSCAN31, ZFR, TOX, CSF1R, H2BC5, BBS4, MICU2, RHOT1, BIRC2, PCDHGB6, SFSWAP, NRCAM, SORL1, CNTRL, CD46, HCN4, MPZ, COL4A1, ATP11A, TH,
USP18, CCDC198, NLGN4Y, NPR2, FSHR, COL6A3, ATF6B, REST, FKTN, OTUB2, ANGPT2, NLGN1, PCSK1, CNR1, AMACR, ALDH9A1, HLTF, ADGRL2, DSC1, ADCY7, RTP4, GNPAT, RANBP2, CRNKL1, GBA1LP,
DPP4, SEPTIN2, PCSK2, ERBB3, WNT7A, H2BC14, CLEC1A, POSTN, SNX19, TSPAN32, CYP11A1, PLAAT4, CCDC47, EYA4, PPP2R3A, TMED10, SLC39A2, TAF7, MLLT1, NOD1, ZNF23, PRKAR1A, LINC00623, NBR1, GLO1,
ITSN2, PHF11, FAM163A, ABCA12, RXRG, PLA2G4C, CLIC4, CTSC, ZNF217, PRPH, PPFIBP1, BFSP2, METTL17, CDK2, OSBPL3, PGF, SF3B1, LTB4R, GH2, BMP7, MX2, TBXT, SLC35A1, ABCA3, UCN,
CSF2RA, CACNA2D2, ZNF432, KLK7, HNRNPC, CDSN, ARSJ, GJA1, APOE, CYSLTR2, GUCY1B2, TRAF4, CKAP2, SP100, MMP26, FANCL, FNTB, UNC5C, PAPSS2, IL36G, LGALS1, IFI16, FAF2, TWF1, MTR,
ANGPTL4, ICE1, GOLGA5, CD81, RBMY2FP, DUSP14, ACVRL1, ACAP2, NEUROG3, KCTD12, ZMYM4, INSL6, ACYP1, PRRC2A, CCNK, BCL6, ZNF480, ELOVL4, FANCC
